Gene list: Class Gata3 Reprograms Gain GSE99479 10
Species: Homo sapiens
Database: Enrichr library RNAseq Automatic GEO Signatures Human
Study: GSE99479
Set type: genes differentially expressed between conditions of a GEO RNA-seq study

Up-regulated or higher (250):
AARS1, ACTA2, ADCY6, AFF3, AGO2, AHNAK2, AIF1L, AKAP9, ALDH1A3, ALDH1L2, ANAPC5, ANKRD11, ANKRD22, ANKRD52, ARHGAP32, ATL3, ATP5MC2, ATXN7L3B, AZGP1, BACE1, BACE2, BCAS1, BTG1, CAMKK2, CBX6,
CCT8, CD36, CDC42EP3, CDH1, CDH3, CDK4, CFDP1, CIT, CKAP4, COX4I1, CS, CSTF2T, CYFIP2, DCTN2, DDX19B, DENR, DERA, DHX38, DIP2B, DKK1, DMD, DNMT1, DOP1B, DST, E2F4,
EEF1A1, EEF1G, EEIG1, EIF3H, EIF4B, EIF4EBP1, EIF5A, EIF5AL1, ELAPOR2, ELF3, EP400, EPAS1, EPS8, ERBB3, ERP29, ESRP2, EXOSC6, FANCA, FAS, FBL, FHOD1, FKBP10, FLNA, FXYD5, GCN1,
GFOD2, GINS2, GLG1, GLTP, GNPTAB, GOLGA3, GPR157, GSE1, HCAR1, HECTD4, HGH1, HLA-B, HNRNPA1, HUWE1, IQANK1, KARS1, KAZALD1, KCNB1, KMT2A, KMT2D, KRT18, KRT80, L1CAM, LAMB1, LETMD1,
LIMA1, LMO4, LRATD2, LRP8, LRRK2, LTA4H, LY6E, MAGED1, MAP2, MAP3K1, MARVELD1, MARVELD3, MCM3AP, METAP2, MGST1, MLEC, MLXIP, MMP16, MPZL2, MT-ATP6, MT-CO2, MTRNR2L12, MTRNR2L8, MYL6, MYO18A,
MYO1B, NACA, NAP1L1, NFAT5, NFIB, NHSL3, NIP7, NIPAL4, NLGN1, NLGN4X, NOB1, NQO1, NTN4, NUP205, NUP37, NUTF2, NYNRIN, OLR1, P2RY6, PA2G4, PABPC1, PABPC4, PADI3, PAMR1, PAN2,
PAPSS2, PCBP2, PCNT, PDPR, PDXDC1, PEG10, PGAM5, PHGDH, PHLPP2, PIK3R1, POC1B, POLE, PPL, PRIM1, PRKDC, PRR13, PSAT1, PSMD7, PSMD9, PTK7, PTPRU, PWWP3B, PXN, R3HDM2, RAB15,
RAN, RARG, RASSF3, RBMS2, RFC5, RP11-371A22.1, RPL13, RPL26, RPL3, RPL37, RPL41, RPL5, RPL6, RPL8, RPLP0, RPS10, RPS12, RPS18, RPS24, RPS8, SCARB1, SENP1, SF3B3, SHMT2, SKAP2,
SLC11A2, SLC25A3, SLC39A8, SLC48A1, SLC5A3, SLC5A6, SLC61A1, SLC66A3, SLC7A5, SMAGP, SNRPF, SORL1, ST3GAL4, STEAP3, STRAP, SULF1, SUOX, TAP2, TEX13C, TIMELESS, TMEM109, TMPRSS2, TMSB4X, TMT1A, TNFRSF21,
TP53I11, TP53I3, TRAFD1, TRIM29, TRPV3, TRPV6, TTC3, TUBA1B, UBC, UNC119B, UNG, UPK3B, URB1, UTP20, UTP4, VCX2, VDR, VPS4A, VSIG10L, WDR59, WWP2, XK, ZFHX3, ZNF512, ZNF655

Down-regulated or lower (250):
ABAT ABCA12 ABCB10 ACBD3 ACSS1 ADAMTS15 ADGRB2 ADRA2A ANKRD10 ANXA6 ANXA9 AOPEP AP3S1 APBB2 APOD AREG ARF1 ARGLU1 ARHGEF7 ARL4D ARMCX2 ARPC5 ARV1 ASS1 B3GALNT1
BCL6 BEX3 BPNT1 BROX C1orf115 C3orf38 CA12 CADM1 CAPN2 CCNG2 CCNO CD55 CD74 CDC16 CDC20B CDKN1A CDV3 CERS2 CGGBP1 CHAMP1 CHMP2B CHST15 CLDN1 CLSTN2 CLU
CNIH4 COG2 CRIM1 CTSB CTSF CUL4A DHRS13 DNAJA4 DNAJC3 DNASE2 DTL ECT2 EEF1A2 EGLN3 ELOVL2 ENAH EPHX1 ERO1B ESR1 ETNK2 EVC EXOC8 FARP1 FBXO28 FHL2
FLRT3 FLVCR1 FN3K FOLR1 GALC GAS6 GASK1A GATA3 GFM1 GGPS1 GJA1 GNA13 GNB4 GNPAT GPHRA GPNMB GPR180 GRIK3 H2AC19 H2AC6 H2BC21 H3-3A H4C8 HEXA HSPB8
HSPH1 IARS2 IFT80 IGFBP4 IGFBP5 IL6ST IQSEC1 IRF6 IRS1 ITGAV ITM2B ITPRIPL2 KCNH1 KCNK2 KCNMA1 KCTD3 KCTD6 KHDC4 KPNA2 LAMB2 LAMC1 LAMP1 LBR LDHB LEPR
LGALS8 LIG4 LMX1B LPGAT1 LRIG1 LRRN3 LTAP1 MACIR MAPT MCL1 MFSD1 MGP MIA3 MICU2 MISP MKX MRPS21 MTARC2 MUC1 NBPF15 NDFIP2 NEK11 NEK2 NHERF1 NKAIN1
NMNAT2 NPNT NSL1 NUP133 NXPH3 OSGIN2 P4HB PARP1 PBXIP1 PCID2 PDHB PEX11B PGR PHYH PIGS PIP PLK2 PLXND1 PPP2R2C PPP2R5A PPP4R2 PRAME PRPF3 PSEN2 PTGER4
PTGES PTP4A2 PXDN RAB18 RAB29 RAB31 RAB3GAP2 RB1 RBM26 RBM8A RCOR3 REEP5 RESF1 RETREG1 RHOBTB3 RNF187 RPS6KC1 SAP18 SASH1 SATB1 SCARA3 SCIN SCUBE2 SDC2 SDCBP
SDE2 SELENBP1 SEMA3C SERPINA1 SERPINI1 SERTAD4 SLC47A1 SLC9D1 SMC4 SMYD2 SNAPC3 SNX24 SORBS1 SPART SPINK5 SPOCD1 SPRTN SRARP SRP9 SSR3 SSTR2 STC1 STK24 SUCLA2 SUSD2
SYT17 TAF5L TBCE TENM3 TFDP1 TFRC THBS1 TIPARP TM9SF2 TOMM20 TPBG TPP2 TRAF5 TSNAX TTC14 TTC39B TUBGCP3 TYRP1 UAP1L1 UBL3 UGGT2 VPS35L WDR26 ZNF654 ZSWIM6
